CPC020 HT29 6H-nafcillin sodium salt monohydrate-10.0
Homo sapiens, Enrichr library LINCS L1000 Chem Pert

Set type: genes differentially expressed after treatment with a drug or compound
Resource: https://clue.io/

Up-regulated or higher (13):
- ARHGAP33 (Rho GTPase activating protein 33)
- FERMT2 (FERM domain containing kindlin 2)
- ZNF329 (zinc finger protein 329)
- PRR5 (proline rich 5)
- PSG3 (pregnancy specific beta-1-glycoprotein 3)
- HSPG2 (heparan sulfate proteoglycan 2)
- HBB (hemoglobin subunit beta)
- HTR3A (5-hydroxytryptamine receptor 3A)
- NPR1 (natriuretic peptide receptor 1)
- NBR1 (NBR1 autophagy cargo receptor)
- LHCGR (luteinizing hormone/choriogonadotropin receptor)
- PRPF18 (pre-mRNA processing factor 18)
- ITIH3 (inter-alpha-trypsin inhibitor heavy chain 3)

Down-regulated or lower (7):
- HLTF (helicase like transcription factor)
- STAT1 (signal transducer and activator of transcription 1)
- CD164 (CD164 molecule)
- COPS8 (COP9 signalosome subunit 8)
- CASP1 (caspase 1)
- ARHGAP25 (Rho GTPase activating protein 25)
- CDT1 (chromatin licensing and DNA replication factor 1)
